BRD-K96704648_-666_MCF7_6.0_h_10.0_um
Homo sapiens, Harmonizome dataset LINCS L1000 CMAP Signatures of Differentially Expressed Genes for Small Molecules

Set type: small molecule perturbation
Association: gene-small molecule associations by differential expression of gene following small molecule perturbation
Measurement: gene expression by L1000 assay

Increased expression (43):
- 1060P11.3
- ACSL1 (acyl-CoA synthetase long chain family member 1)
- ALOX5 (arachidonate 5-lipoxygenase)
- ANXA1 (annexin A1)
- AREG (amphiregulin)
- ARHGEF40 (Rho guanine nucleotide exchange factor 40)
- CD24 (CD24 molecule)
- CEACAM5 (CEA cell adhesion molecule 5)
- CORO1A (coronin 1A)
- COTL1 (coactosin like F-actin binding protein 1)
- DDIT4 (DNA damage inducible transcript 4)
- DEFB1 (defensin beta 1)
- DHRS2 (dehydrogenase/reductase 2)
- DHRS3 (dehydrogenase/reductase 3)
- DLK1 (delta like non-canonical Notch ligand 1)
- FAM107A (family with sequence similarity 107 member A)
- FLNA (filamin A)
- FTH1 (ferritin heavy chain 1)
- GPM6A (glycoprotein M6A)
- INAVA (innate immunity activator)
- KCNN4 (potassium calcium-activated channel subfamily N member 4)
- KRT19 (keratin 19)
- KRT23 (keratin 23)
- MAOB (monoamine oxidase B)
- MAP3K5 (mitogen-activated protein kinase kinase kinase 5)
- NEFH (neurofilament heavy chain)
- NGRN (neugrin, neurite outgrowth associated)
- NTRK2 (neurotrophic receptor tyrosine kinase 2)
- PELI1 (pellino E3 ubiquitin protein ligase 1)
- PHLDA1 (pleckstrin homology like domain family A member 1)
- PLAUR (plasminogen activator, urokinase receptor)
- RGCC (regulator of cell cycle)
- RRAGD (Ras related GTP binding D)
- S100P (S100 calcium binding protein P)
- SAT1 (spermidine/spermine N1-acetyltransferase 1)
- SLC14A1 (solute carrier family 14 member 1 (Kidd blood group))
- SOX9 (SRY-box transcription factor 9)
- SUPV3L1 (Suv3 like RNA helicase)
- SYNM (synemin)
- TXNIP (thioredoxin interacting protein)
- UCP2 (uncoupling protein 2)
- WASF3 (WASP family member 3)
- ZBTB18 (zinc finger and BTB domain containing 18)

Decreased expression (19):
HLA-DQA1, IGFBP7, TIMP3, SNRPE, ATF5, SERPINB2, HOPX, GPNMB, S100A8, MMP11, FKBP11, AMDHD2, AR, CYB561, HPGD, PLK2, LUM, NNMT, CDKN2A
